# HBEGF

Organism: Homo sapiens
Source: Harmonizome dataset LINCS L1000 CMAP CRISPR Knockout Consensus Signatures
Set type: gene perturbation
Association: gene-gene associations by differential expression of gene A following perturbation of gene B
Measurement: gene expression by L1000 assay

heparin-binding EGF-like growth factor.  (NCBI Entrez Gene Database, 1839)

Increased expression (250):
ADO, SFRP1, HOPX, TMSB15A, SIRT3, ALDH1A2, ATP6V1D, FBP1, KANK2, TGM2, SERPINA1, FHL1, PRF1, SFTPB, MYBL1, KIF20A, ACTA1, DNAJA3, AQP1, SLC6A8, GZMA, TNNI2, TFPI, EGR2, KLHL41,
COL6A2, RBPMS, GSTA1, SCGB1A1, FGFR3, NKG7, CKM, ACTG2, DMD, MAGED1, SUB1, AGR2, CCL4, BIN1, SIDT2, TNNC2, PDLIM5, CDC42EP3, NES, DAPK1, GZMH, CCL5, CHMP6, SFTPC, GZMB,
SUV39H1, TTN, GPR171, PRDX2, PCOLCE2, NID1, COL1A1, IL13RA2, NDNF, DDAH1, TLE4, ENPP2, STAT5B, COL6A1, HMG20B, AOC3, ZEB1, TACSTD2, DES, FSD1, SLC37A4, IMPA2, USP13, AKAP7, VWF,
TBL1X, MYL1, TNS1, ENC1, HS2ST1, DIO2, HLA-DPA1, PTCH1, BCAP31, MXRA7, ALDH6A1, MAGEA3, MET, CETN2, MYBPC1, GNLY, PDGFC, NFATC3, SFTPA2, SORBS1, ADH1B, CTSW, TGFBR3, OGFOD3, NCOA1,
MYH11, ADARB1, TTC3, MYH2, MAMLD1, PLPP3, CHKB, JCHAIN, SLCO4A1, C7, SOBP, FOXM1, COL4A2, SLC25A11, MYL2, MPHOSPH9, PDZK1, SLIT2, ACADL, CADM1, ENO3, OGN, CA3, KIF18B, RAB20,
TEAD4, ARG2, APOLD1, PROM1, ACTC1, ATP8A1, FZD2, MMP2, GSTA4, PITX2, NUCB1, ID2, MACF1, GOLM1, RRAGA, JADE1, PDE4A, MB, SEPHS1, CD320, KDM5D, LDB2, SMARCA4, CES1, CHST12,
MAGEB2, SPARC, SYCP2, LPCAT1, HIC2, EPAS1, FLNA, TNFSF13B, HAUS7, KPNA3, FBXO11, SLC3A1, GPX3, FAM50A, TCF4, ITGAL, COL4A6, TJP2, TULP3, ITPR1, ANPEP, FOXN3, HELZ, PTK2, GTSE1,
SYNM, IQGAP2, ARHGEF7, PNMA1, GNE, ATP2A1, LDOC1, SACS, GCLC, NFIB, IGF1, TSPAN13, CLIC3, MRTFB, TNNI1, CD8A, GNAS, PDLIM3, GUSB, MSMB, TOP2A, EIF2AK2, PAFAH1B1, GYS1, UTRN,
ADIPOR2, PMP22, EDNRA, FRY, CSRP3, TPM3, GYG1, SETBP1, ANKMY2, MEIS2, FSTL1, PTGIS, FXYD1, ELP1, PDE2A, GANAB, ADGRF5, RXRA, LMNB2, NPC1, COL3A1, HACD1, MAN2A1, MCM5, IRAK1,
EIF1AY, CLEC10A, ARHGEF12, MYL11, CRISP3, UBR4, APOC3, RTN2, RERE, HPGD, CERK, COG7, SEC14L1, IDO1, MAT2A, GZMK, SLC27A2, TMEM135, TIA1, CTSC, DCXR, EIF4G1, LAMC1, TSPAN4, SFTPD

Decreased expression (250):
CEMIP, HSPB1, CXCL8, CHAC1, ANXA1, KLK10, HMGCS1, THBS2, PDCD4, MEN1, CLTB, ATF3, BIK, ROBO1, S100A9, KLK6, TXNDC9, IGFBP2, TIMM22, LCN2, PRKAR2B, CDKN1A, S100A7, PERP, DDX11,
TFRC, ESRP1, THBS1, SERPINB2, CFB, TMBIM1, SST, PIK3IP1, FTH1, HSPA2, RND3, CLEC11A, SFRP4, ACKR3, FST, HERPUD1, EIF5A, ZMAT3, DNAJB9, IFI27, COMP, STMN2, CA12, FABP5, KLK7,
SNAP25, HSPA1A, TRIM22, CALB1, EHF, RPS27L, KRT23, DOK5, SAT1, LRRC15, PRSS21, SQLE, NT5E, BEX4, PTP4A1, HDAC9, KLK8, TOB1, MXRA5, BAMBI, KIF1A, BTF3P11, PEG3, ASS1, PYCARD,
S100A14, TPD52L1, HMOX1, BTK, AHNAK2, BTG2, TSPO, INHBA, MAP7, RNASET2, ELANE, MISP, ISG20, SEMA5A, PRG2, GPNMB, TIMP2, S100A8, ADD3, CNTN1, PECR, AHCY, SERPINB5, CRK, KLF6,
TCEAL9, ATP2B1, CTNNB1, ZIC1, CAST, PTGES, GPA33, PDCD10, CLC, BTG1, OLFML2A, TNFAIP3, CYB5R2, DDIT3, EVI2A, SWAP70, CEBPB, HTRA1, HEBP2, GPSM3, BCL2A1, CIAO3, EAF2, SYBU, PELI1,
BMP7, SCGB2A1, AZIN1, PLAUR, DNAJC12, DDR2, FGF1, HSPE1, NDRG1, AZU1, BUD31, CHRNA3, CXCL12, GCA, CAB39, ECM1, CTSG, SQSTM1, CSTA, KRT6B, SLC38A2, RGS10, AOC1, NRCAM, CR2,
MMP9, SULF1, DEFB1, TAGLN3, EIF3M, MMP10, KLK5, ARID4A, MREG, CTSD, JUNB, KRT19, RIPK2, MPO, CCNG1, NUPR1, IER5, DSP, HIGD2A, MAL, KRT20, SLC39A8, CYBA, NRIP3, RAB13,
RNASE2, AK4, THEMIS2, OPHN1, TERT, EIF5, PPP1R15A, MVP, POU2AF1, MFAP5, ZFAND1, IRF6, DNAJC6, PRNP, NEFH, CXADR, LTBP1, RSL24D1, STAG3, CHI3L1, PLEKHF2, NPEPL1, ASCL1, SSBP1, VPS4B,
CLIC5, MAB21L2, GPX2, FLT3, SGCE, RUBCNL, VSNL1, FCGBP, BAX, AP1S1, RBM39, FYB1, SEL1L3, P2RX5, CCL20, PEG10, KRT6A, HMGA1, BRD2, ZC3H15, CAMK2N1, KHDRBS3, IFI6, GADD45A, ZBED2,
NSG1, PITX3, CDH1, CEL, APOC1, SP110, SNCA, GALNT3, PCSK1, DSG3, BHLHE41, GAS6, ARHGEF3, IFNGR1, TES, GNL3, DDIT4, TCN1, CD177, RAB6B, AP3S1, TXN, SLC12A2, FXYD3, WT1

Link: https://ncbi.nlm.nih.gov/gene/1839
